# BRD-K34254821

Organism: Homo sapiens
Source: Harmonizome dataset LINCS L1000 CMAP Chemical Perturbation Consensus Signatures
Set type: small molecule perturbation
Association: gene-small molecule associations by differential expression of gene following small molecule perturbation
Measurement: gene expression by L1000 assay

Increased expression (189):
ERCC6L, NAP1L2, ZNF518A, ADNP2, LCK, ZCCHC8, MORC3, CHFR, CD2, FZD7, COL2A1, KLF11, CHMP3, UBE2D3, BIRC2, DDX6, DYRK1A, ERLIN1, NUP50, WRN, TGDS, ACKR1, MAPRE1, PIK3C2G, KRT13,
GLUD1, HMGN2, HAUS3, TAF5, BCL11B, ZBTB5, MPHOSPH10, BTAF1, CHUK, SALL1, HMGCR, SOCS6, GCNT2, ZMYM4, HHIPL2, YTHDF3, GOLGA4, MCM9, E2F6, SIRT1, DHX29, TRMT5, CASC3, RAC1, UBR7,
PIK3C3, USP21, JMJD1C, APOM, THUMPD1, SELE, BBS9, ARCN1, PLVAP, PPP2R5A, CA14, HNRNPM, COL6A3, DDI2, MMP3, TTI2, DIO1, NAV3, CCDC88C, FYB1, LRAT, DEFA4, SNX6, ZNF84, CD3D,
PRKAB1, CDR2, IL1RN, RIPOR2, TAT, KLHDC10, PLAA, CXCL9, KIF4A, KBTBD4, ACKR5, DUOX2, TBC1D1, SHQ1, GZMK, CDC73, PPP4R3B, RSBN1, EPHX2, CAMP, BPI, WDFY3, ZNF142, CEMIP2, UAP1,
TATDN2, MFAP3, EGF, DOP1A, DBF4, ZNF442, TENT4A, IL10RA, IMPACT, PLK4, SF3B3, MRPL49, ARSB, RAF1, PHF3, CRTAM, S100A8, CD4, MAPK6, FBXO7, ATAD2B, LARP4, ACTA1, NELL2, UBB,
CEBPD, CD83, SGMS1, UBE2D1, HNRNPH2, TMEM39A, LTB, CEACAM8, MBNL3, SOCS5, ZNF638, MYL4, SIRPG, JCHAIN, MTARC1, HBBP1, RIT1, POLB, LRRC8B, GPATCH3, TNFAIP8, KBTBD2, PPP4R2, TNKS2, DHX15,
DCAF8, SSUH2, NXF2, BLTP3B, ANKRD12, TMEM39B, TXLNA, TOR1AIP1, ANKRD55, DDX1, IL6ST, SERPINF1, PPP1R8, CNOT9, IRX5, EP400, WAPL, TRPA1, PRKAB2, HMGN5, SAGE1, KPNA6, MAGEL2, NMRK1, CENPC,
PKP1, MFAP3L, RRN3, CHST10, ARHGAP19, EDDM3A, SETD2, HMGN3, RNF38, CLK4, SBNO1, FSTL4, TOPORS, INTS12

Decreased expression (251):
FCHO1, ADAM17, MEGF8, CTTN, SERGEF, HMOX2, DENND3, ZNF205, KLK8, ZNF224, ABCF2, EXD3, ITGB4, KRT8, KRT83, PROCR, AMIGO2, PPP5C, POM121, CAMK1D, PALMD, GPR157, SIGMAR1, SLC34A2, SOX4,
RASSF7, CAPN5, PAFAH1B3, KLHL28, RAPGEF3, JPT1, GIPC1, HTR1E, CLPP, BICD1, DCTPP1, CBLC, CACNB4, CELF3, TNFSF14, SLC6A4, BDH1, KCTD17, NUP210, CYP11B2, NT5C, CYB5B, TTPAL, PLAAT3, DOK5,
ABHD11, TUBBP5, ENTPD6, PADI3, SHARPIN, INPP5D, CCNJL, SLC6A11, NPIPB3, HTR3A, IFT57, ELAVL3, NPR1, CDHR5, UNC93B1, ZNF221, PRND, SLC35F6, IGSF9B, SLC19A3, B3GNT3, NOP14-AS1, ADGRF1, AGPS, CDH22,
FKBP5, IQSEC3, RGCC, CORO2A, DDA1, TSHZ2, EDN1, KLK7, ETV6, AQP8, EPB41L1, SGCE, TEX264, INHBB, PARD6A, COL8A1, CRYBB2P1, PKD1L1-AS1, BAX, CYBC1, ZNF665, MPST, GFM1, CNPY4, LAMTOR2,
P2RX5, MTCL2, ALPK1, GTF2F1, ZBTB44, FCRL2, RHOC, UEVLD, BLMH, RAPGEF1, KDM4B, LOXL1, NOD2, IFNAR2, MYRF, HSF2BP, TRPV6, RUFY2, EPN1, BAD, NAA10, MEG3, TRIP10, LRFN3, OSBPL3,
SPON1, ELAVL1, MORN1, MRPS12, PMEPA1, ZNF286A, SCN3B, SEMA3C, APH1A, SDK2, CAB39L, KCNJ5, UTRN, SAP30L-AS1, EEF1D, KLK10, TBX4, POLH, FOXP3, SAMD14, BHLHE41, MGAT3, KIFC3, INHBC, KLK6,
CACNB3, GABRE, BNC2, NR2E1, BBC3, ZNF428, CD70, SLC39A4, EPS8L3, MOCS1, ZBED2, SH3PXD2A, PGM1, DYRK1B, SEMA3B, ARRB1, LIMK2, ZNF706, GCNT4, PEX16, ZNF696, IL20RA, APOBEC3F, DTX4, SEPTIN8,
BAZ2A, ERN2, TMEM40, FAM30A, KCNK15, COG4, FDXR, AP1S1, JAK3, PTK6, PIGZ, CES3, PDCD5, GDF10, HNRNPF, TUBA8, DIP2A, OAS3, CYP2W1, PRKCD, GALNT6, SEMA6B, FAM182A, ADCYAP1R1, KCNH4,
TFEB, ITGB8, ZMYND8, THEM6, TARS2, ARL4D, MPI, HMX1, GJC2, MSI1, RCC1, ROBO3, CTSZ, PRNP, CARD10, ARFIP2, SPN, SYNGR2, FADS3, GLTP, TASL, LY6E, NBR2, CYP11A1, CSK,
SLC16A3, PLLP, CYP46A1, GLI1, NOP56, GP1BB, PML, MOSPD3, TNK2, ABCG4, CDC37, STK4, TCF3, DGCR6L, ASRGL1, OR10H1, ZNF551, ADORA2B, CDX1, COA4, CGB3, ADGRG1, LRP3, PFDN6, TMEM160,
TMPRSS5
